Gene set: CPC012 PHH 24H-BRD-K07403598-10.0
Species: Homo sapiens
Database: Enrichr library LINCS L1000 Chem Pert
Set type: genes differentially expressed after treatment with a drug or compound
Resource: https://clue.io/

Up-regulated or higher (62):
ABI2, AHCYL2, AP3S2, APMAP, ARHGAP33, ARHGAP35, ATP6V0C, ATXN1, BACE1, CCDC25, CD4, CDC14B, CDK16, CEP104, CHPF2, CLN5, CLN8, CPNE6, CPOX, CTRB2, DDX19A, ELP3, EN1, FAM234B, FBLN2,
FBXO42, FKBP1A, G3BP1, GPRASP3, ICA1, IGFALS, ITGA7, ITGB5, ITIH3, KCNJ12, KCNK10, KERA, KRIT1, LHX1, MBNL1, MCM3, NFIB, NPHS1, NR0B1, OGDH, PDE4DIP, PLEKHA6, PPFIBP2, QKI, RENBP,
SEC63, SPINK2, TAOK2, TFCP2, TGM2, TM4SF1, WNT7A, WSB2, ZNF79, ZNHIT2, ZNHIT6, ZSCAN12

Down-regulated or lower (72):
AAK1, ACAA2, ADAM17, AIMP1, APOC4, ASGR2, ATP6V0A2, ATP7A, BDH2, BNC2, C11orf71, CASKIN2, CCDC144A, CCL5, CD81, CDHR1, CDK1, CDK2, CDSN, CEP83, CLN3, CLTB, COPZ1, CORIN, CRB1,
CSTF1, DHRS2, DNAJC9, DOK4, EIF1, EP300, EPRS1, ESR1, FAM120A, FAM184A, FBN2, FBXL6, FCER1G, FXYD5, GNA11, GRN, HDGFL3, IFT122, IL17RC, IQGAP1, JADE2, KAZN, LBP, LIMS1, METRN,
NRG1, OGFOD2, PHKB, PIN1, PLS1, PLSCR1, PRCP, PSMD2, RAB27A, RAI14, STK10, SYNGR3, TBP, TLE1, TNFRSF21, TP53, USP14, YJU2, ZDHHC6, ZSCAN2, ZSCAN5A, ZSWIM1
